CPC017 NPC 24H-cdc-10.0
Homo sapiens, Enrichr library LINCS L1000 Chem Pert

Set type: genes differentially expressed after treatment with a drug or compound
Resource: https://clue.io/

Up-regulated or higher (34):
- AAGAB (alpha and gamma adaptin binding protein)
- ADAMTS8 (ADAM metallopeptidase with thrombospondin type 1 motif 8)
- ANKRA2 (ankyrin repeat family A member 2)
- AP3S2 (adaptor related protein complex 3 subunit sigma 2)
- APEH (acylaminoacyl-peptide hydrolase)
- ARHGAP19 (Rho GTPase activating protein 19)
- ARL6IP4 (ARF like GTPase 6 interacting protein 4)
- ASPN (asporin)
- ATG12 (autophagy related 12)
- ATOSB (atos homolog B)
- BAIAP2 (BAR/IMD domain containing adaptor protein 2)
- BNC2 (basonuclin zinc finger protein 2)
- CFH (complement factor H)
- CTSE (cathepsin E)
- DYRK3 (dual specificity tyrosine phosphorylation regulated kinase 3)
- EHD2 (EH domain containing 2)
- EPB41L1 (erythrocyte membrane protein band 4.1 like 1)
- FKBP14 (FKBP prolyl isomerase 14)
- GINS3 (GINS complex subunit 3)
- IL16 (interleukin 16)
- IREB2 (iron responsive element binding protein 2)
- KDR (kinase insert domain receptor)
- LOC100507619
- MVB12B (multivesicular body subunit 12B)
- NOP14-AS1 (NOP14 antisense RNA 1)
- NSUN5P1 (NSUN5 pseudogene 1)
- PATJ (PATJ crumbs cell polarity complex component)
- PLCE1 (phospholipase C epsilon 1)
- PTMA (prothymosin alpha)
- SHTN1 (shootin 1)
- SIGLEC8 (sialic acid binding Ig like lectin 8)
- SPICE1 (spindle and centriole associated protein 1)
- TDRD3 (tudor domain containing 3)
- ZSWIM8 (zinc finger SWIM-type containing 8)

Down-regulated or lower (42):
- AGRN (agrin)
- AKT1 (AKT serine/threonine kinase 1)
- ANPEP (alanyl aminopeptidase, membrane)
- AVEN (apoptosis and caspase activation inhibitor)
- BACE2 (beta-secretase 2)
- BCAT2 (branched chain amino acid transaminase 2)
- CAPN10 (calpain 10)
- CASP2 (caspase 2)
- CCDC33 (coiled-coil domain containing 33)
- CCDC40 (coiled-coil domain 40 molecular ruler complex subunit)
- CD207 (CD207 molecule)
- CD24 (CD24 molecule)
- CD7 (CD7 molecule)
- CHD7 (chromodomain helicase DNA binding protein 7)
- COASY (Coenzyme A synthase)
- CSGALNACT2 (chondroitin sulfate N-acetylgalactosaminyltransferase 2)
- CSTF1 (cleavage stimulation factor subunit 1)
- CUL9 (cullin 9)
- DHRS2 (dehydrogenase/reductase 2)
- DLEC1 (DLEC1 cilia and flagella associated protein)
- DPM3 (dolichyl-phosphate mannosyltransferase subunit 3, regulatory)
- DYNC2LI1 (dynein cytoplasmic 2 light intermediate chain 1)
- EML3 (EMAP like 3)
- FAS (Fas cell surface death receptor)
- HFE (homeostatic iron regulator)
- IL1R1 (interleukin 1 receptor type 1)
- IL27RA (interleukin 27 receptor subunit alpha)
- KHDC4 (KH domain containing 4, pre-mRNA splicing factor)
- LSR (lipolysis stimulated lipoprotein receptor)
- MRPS16 (mitochondrial ribosomal protein S16)
- NALF2 (NALCN channel auxiliary factor 2)
- NAV2 (neuron navigator 2)
- NPAS2 (neuronal PAS domain protein 2)
- NUMA1 (nuclear mitotic apparatus protein 1)
- PIN1 (peptidylprolyl cis/trans isomerase, NIMA-interacting 1)
- POU4F3 (POU class 4 homeobox 3)
- PROM1 (prominin 1)
- RAI14 (retinoic acid induced 14)
- SMC4 (structural maintenance of chromosomes 4)
- ZNF586 (zinc finger protein 586)
- ZNF783 (zinc finger protein 783)
- ZNHIT2 (zinc finger HIT-type containing 2)
